everolimus mus musculus gpl6885 gse37129 chdir
Mus musculus, Enrichr library Drug Perturbations from GEO 2014

Study: GSE37129
Set type: genes differentially expressed after treatment with a drug or compound
Resource: http://www.ncbi.nlm.nih.gov/geo/

Up-regulated or higher (230):
Acadm, Acot1, Adh1, Adk, Alas1, Aldh1a1, Aldh2, Aldh3a2, Aldob, Anxa5, Aox3, Aplp2, Apoa2, Apoa4, Apoc1, Apoc3, Apoc4, Apoe, Apof, Arg1, Atox1, Atp5mc3, Atp5mf, Atp5mj, Azgp1,
B2m, BC048546, Bdh2, Btg1, Cpb2, Cbr1, Cbr3, Ccn2, Cd164, Cd1d1, Cdhr5, Cdkn1a, Cdo1, Cebpb, Ces1c, Ces1d, Cfi, Chchd10, Clic4, Cox5a, Cox5b, Cox6a1, Cox6b1, Cp, Cstb,
Scp2, Cyp2a12, Cyp2c37, Cyp2d10, Cyp2d26, Cyp2e1, Cyp4a14, Dbi, Dennd2b, Crp, Dnajc19, Dusp1, Ech1, Eef1a1, Eef1g, Eif3f, Elovl5, Ephx1, Errfi1, Etfa, Etfb, F9, Fau, Fbxo6, Fdps,
Fga, Fgl1, Fh1, Ftcd, Fth1, Gadd45g, Gapdh, Gch1, Gde1, Gldc, Glo1, Gm6548, Gnmt, Got2, Gpt2, Gpx1, Grina, Gstm1, Gstm2, Gstp2, H19, H1f2, H2ac20, H2bc11, H2bc4,
H2bc7, Hacd3, Hdgf, Herpud1, Hibadh, Hint1, Hint2, Hmgcs1, Hnrnpab, Hp, Hspa8, Htatip2, Ifitm3, Itih1, Itih3, Itih4, Khk, Kng1, Kng2, Lasp1, Litaf, Lrg1, Ly6d, Masp2, Mat1a,
Mbl1, Mfge8, Mgst1, Mrps24, Mt1, Mup2, Ndufa1, Ndufa10, Ndufa2, Ndufa6, Ndufa7, Ndufb8, Ndufs6, Ndufv1, Nfil3, Nme2, Nnmt, Ost4, P4hb, Park7, Pon1, Ppa1, Prr13, Psma2, Psmc2,
Pttg1ip, Pygl, Rcl1, Retsat, Rida, Rnaset2b, Rpl10, Rpl18, Rpl23, Rpl23a, Rpl24, Rpl27, Rpl28, Rpl3, Rpl31, Rpl35, Rpl35a, Rpl37, Rpl37a, Rpl38, Rpl41, Rpl5, Rpl9, Rplp1, Rps11,
Rps12, Rps14, Rps15, Rps17, Rps2, Rps20, Rps21, Rps24, Rps26, Rps4x, Rps8, Rps9, Rsad2, Rtraf, Serpina10, Serpina12, Serpina1c, Serpina1d, Serpina1e, Serpina3m, Serping1, Slc22a1, Slc25a15, Slc25a25, Slc25a47,
Slc25a5, Slpi, Sod2, Spink1, Ssr4, Stard10, Sult1a1, Tbca, Tgm2, Tmbim6, Tmem205, Tsc22d3, Tspan8, Tuba1b, Tubb2b, Txndc15, Ubb, Ubb-ps, Ubc, Ubxn1, Ugt1a10, Uqcr10, Uqcrh, Urah, Vcp,
Vkorc1, Vps28, Wbp1l, Wfdc15b, Zfp36l1

Down-regulated or lower (102):
Abcg5 Abcg8 Abhd14b Acaa1b Actb Afm Ahsg Anxa2 Apoa1 Aqp1 Ass1 Bhlhe40 C2 C4bp C8g Cfp Clu Cps1 Csn3 Ctsb Cxcl1 Cyp1a2 Cyp2a5 Cyp2b13 Cyp2c50
Cyp2c70 Cyp2d9 Cyp4a12a Cyp4a12b Depp1 Dnajc10 Egr1 Enpp2 F11 Fads1 Fah Fermt2 Gdf15 Gls2 Gpc1 Gpc3 Gpnmb Grb7 Gstp1 Gstz1 H2-Q7 Habp2 Hba-a1 Hpx Hsd17b11
Hsd3b7 Igfbp2 Inmt Itih2 Klk1b4 Krt23 Kyat1 Laptm5 Lgals3 Lpl Lyz1 Mug1 Mug2 Mup20 Mup21 Mup5 Nrn1 Nudt7 Oat Osgin1 Plg Pnliprp1 Prkd3 Prodh2 Pter
Rdh7 Rnase4 Rpn2 Rrbp1 Scd1 Selenbp1 Selenop Serpina3n Serpina6 Serpina7 Serpinf1 Slc17a2 Slc1a2 Slc40a1 Slc6a6 Syvn1 Tmem223 Trf Ttr Txnip Uox Upp2 Vnn3 Vsig4 Wfdc2
Xbp1 Zfyve21
